BRD-K43389675_DAUNORUBICIN_HCC515_24.0_h_10.0_um
Homo sapiens, Harmonizome dataset LINCS L1000 CMAP Signatures of Differentially Expressed Genes for Small Molecules

Set type: small molecule perturbation
Association: gene-small molecule associations by differential expression of gene following small molecule perturbation
Measurement: gene expression by L1000 assay

Increased expression (136):
ISG15, NUCB1, CD55, TYROBP, FN1, LAMP2, STON1, SPON2, G0S2, JCAD, CCN2, EPHX1, RCAN2, HLA-DQA1, FILIP1L, CD24, MATN2, RARRES2, PYCARD, COL18A1, PECAM1, MN1, CHI3L1, MEIS1, PERP,
GRN, A2M, CLIC3, OLFM4, XIST, CAV1, SCGB1D2, BEX4, HEG1, TSPAN7, PRKCI, MMP9, FEZ1, RGCC, FXYD6, GAGE3, FRZB, FGFR3, TIMP3, SYNGR1, CDH11, CXCL10, WNT5A, SULF1, PLD3,
WLS, HTRA1, SCGB2A1, LDOC1, SPARCL1, ZNF91, FHL1, ZFPM2, MAN1A1, GAS6, TNNT1, ECM1, COL1A2, PTPRC, THBS1, NID1, CITED2, PEG3, ADD3, SERPING1, ORM1, COL6A1, 1060P11.3, PPFIBP1, EFEMP1,
CLEC11A, FLT1, SST, CYP2J2, LRRC17, PCK1, CCL5, CKB, MME, DLK1, APLP2, DEFA4, CAMP, CPE, PDGFRA, TNFSF10, SCARB2, TMEM158, ALDH5A1, BHLHE41, S100A8, CFD, CD74, EIF5A, ADIRF,
H1-2, FCHO1, KCNJ2, TMSB15A, SLC14A1, CDH13, CHAC1, CA4, DKK3, SDC2, FABP4, COL6A3, PLVAP, BGN, COL6A2, MXRA7, STC1, TRD, ANGPTL2, CLIC5, PDLIM3, CADM1, GMPR, DPYSL3, MEIS2,
ID4, STS, THY1, ISYNA1, GNLY, RGS16, BLNK, IL7R, RCBTB2, CD47, CCNA1

Decreased expression (242):
AATF, ACACA, ADNP, ADO, AFF1, AKAP12, AKR1C3, ALDH1A1, ARL6IP1, ARPC5L, ASF1A, ASXL2, ATF5, ATMIN, ATP1B1, AURKA, BAG5, BAZ1B, BIRC2, BLCAP, BLMH, BMI1, CA12, CAB39, CACNA1D,
CCNA2, CCNB2, CCNF, CD58, CD59, CDC123, CDC25A, CDCA4, CDK17, CDKN1B, CDKN3, CELF1, CENPA, CENPF, CEP170, CHERP, CHPT1, CHSY1, CKS2, CLTA, CLTC, CNOT4, COASY, CRTC3, CSGALNACT1,
CSTF1, CTR9, CTSH, CXCL2, DAPK1, DBF4, DCK, DCLK1, DCPH1, DDIT4, DDX3Y, DDX52, DKK1, DLGAP5, DUSP4, EIF4A3, EIF5, ELK3, ETV1, ETV5, EZH2, FA2H, FABP5, FAM111A, FAM222B,
FEM1B, FHL2, FOSL1, FOXJ3, GGNBP2, GINS2, GLOD4, GNAI1, GOSR1, GPRC5A, HEXIM1, HNRNPF, HOXC6, HSPA8, IER3, IGFBP4, IMP3, IMPDH2, INPP1, ISG20L2, JADE1, JADE2, JPT1, KRT10, KRT14,
KRT15, KRT17, KRT7, KYNU, LARP4, LASP1, LBR, LUC7L3, LYSET, MAPK6, MARCKS, MED1, MED13, MKI67, MRFAP1L1, MRPS30, MTCL1, MTMR4, MTUS1, MYC, MYO1E, NFIB, NFKBIA, NIPA2, NNMT,
NOLC1, NPY1R, NR2F2, NRIP1, NUP43, NUP50, NUP62, NUP98, NUSAP1, PBK, PCGF2, PCLAF, PCNA, PDLIM5, PFKP, PIGC, PIK3R1, PIP4K2B, PLAC8, PLK1, POLG2, PPP2R2A, PRC1, PRKACB, PROM1,
PSME3, PUM1, RAB11A, RAB14, RAB22A, RAB5A, RACGAP1, RAE1, RANBP2, RARRES1, RBM14, RBM15, RCN1, RETREG3, RFC2, RGS2, RHOF, RMI1, RNF111, RNMT, RPP38, RPS11, RPS27L, RPS4Y1, RRP1B,
RUFY3, SACM1L, SACS, SAV1, SCAF8, SECISBP2L, SERPINA3, SETX, SFN, SFPQ, SGK1, SLC19A2, SLC20A1, SLC6A14, SLC7A1, SLC7A11, SMAD3, SNAPC5, SNUPN, SOX4, SPTBN1, SRSF6, SUV39H1, SYNRG, TBC1D4,
TBL1X, TCF12, TCIM, TCN1, TDP1, TEFM, TESC, TFB2M, TFF1, TIMM9, TIPIN, TLE1, TM4SF1, TMEM97, TMF1, TNFRSF10B, TNPO1, TOMM70, TOP2A, TPX2, TRAF4, TRAPPC3, TRIAP1, TSPAN8, TXLNA,
TXNDC9, UBAP2, UBE2S, UBE2Z, UBR7, USP1, USP22, UTP14A, UTP3, WDR82, XBP1, XPO1, YTHDF1, YTHDF2, ZC3H11A, ZC3H4, ZNHIT3
